Organism: Homo sapiens
Source: Harmonizome dataset CMAP Signatures of Differentially Expressed Genes for Small Molecules
Set type: small molecule perturbation
Association: gene-small molecule associations by differential expression of gene following small molecule perturbation
Measurement: gene expression by microarray

Increased expression (100):
CTSZ, STC1, FYN, RGL1, RIMS3, IRF6, NPM3, KIF5C, BCL6, ABCG1, SYNE3, MMP1, ASMTL, MUC3B, CORO1A, TUFT1, LMCD1, SLC25A44, AQP3, ARG2, EPHB3, GLRX, SNAI1, BAMBI, CCN1,
SERPINI1, KIAA0040, ST3GAL5, RGS17, HOXA1, SAT1, CCN2, RAI2, NEAT1, RNF24, ATP7A, TAGLN3, NFKBIB, CDKN1A, OASL, DNAJC12, SYT1, DUSP1, CYP39A1, PDE4DIP, KCNJ2, FOSL2, USP2, MAN1C1, SNCB,
MAP1A, STK16, CXCR4, STON1, CFAP69, MLF1, RAB11FIP1, H1-0, THEMIS2, EXT1, FABP4, KCNH2, TNIK, GMPR, NGF, RGS4, MEGF9, LBH, CPM, LINC00312, ELOVL4, DUSP10, STAT4, ANGPTL4, TAF15,
BMP4, CDC42EP3, BAIAP2, CNTNAP2, TUBB2B, PRKAR2B, PICALM, GUCY1B1, TNS1, EFEMP2, SLC30A1, H1-10, NEDD9, APP, ABAT, TJP3, SIRT4, NR4A2, PSMB9, EPPK1, CRISPLD2, PRKCD, MMP16, DENND3, FKBP10

Decreased expression (100):
- OTUB2 (OTU deubiquitinase, ubiquitin aldehyde binding 2)
- TGFB1I1 (transforming growth factor beta 1 induced transcript 1)
- SETD1B (SET domain containing 1B, histone lysine methyltransferase)
- GRWD1 (glutamate rich WD repeat containing 1)
- PLEKHO1 (pleckstrin homology domain containing O1)
- SRSF4 (serine and arginine rich splicing factor 4)
- ZNF804A (zinc finger protein 804A)
- E2F8 (E2F transcription factor 8)
- ADGRG6 (adhesion G protein-coupled receptor G6)
- CDT1 (chromatin licensing and DNA replication factor 1)
- HDAC7 (histone deacetylase 7)
- PRRG4 (proline rich and Gla domain 4)
- DCLRE1A (DNA cross-link repair 1A)
- CHKB (choline kinase beta)
- CYTH2 (cytohesin 2)
- ZBED1 (zinc finger BED-type containing 1)
- ZNF652 (zinc finger protein 652)
- FADD (Fas associated via death domain)
- SNHG20 (small nucleolar RNA host gene 20)
- IMPACT (impact RWD domain protein)
- NLRX1 (NLR family member X1)
- LPAR1 (lysophosphatidic acid receptor 1)
- CBR3 (carbonyl reductase 3)
- ARMC6 (armadillo repeat containing 6)
- ZNF264 (zinc finger protein 264)
- RCBTB2 (RCC1 and BTB domain containing protein 2)
- AP5S1 (adaptor related protein complex 5 subunit sigma 1)
- GINS4 (GINS complex subunit 4)
- HAS2 (hyaluronan synthase 2)
- FAAP24 (FA core complex associated protein 24)
- ZC3H4 (zinc finger CCCH-type containing 4)
- TMC5 (transmembrane channel like 5)
- PLEKHA6 (pleckstrin homology domain containing A6)
- SUZ12P1 (SUZ12 pseudogene 1)
- ARSJ (arylsulfatase family member J)
- SUV39H1 (SUV39H1 histone lysine methyltransferase)
- CASD1 (CAS1 domain sialic acid O acetyltransferase 1)
- MEPCE (methylphosphate capping enzyme)
- TLCD3A (TLC domain containing 3A)
- XRCC2 (X-ray repair cross complementing 2)
- NUP62 (nucleoporin 62)
- BANP (BTG3 associated nuclear protein)
- ZBTB1 (zinc finger and BTB domain containing 1)
- OPA3 (outer mitochondrial membrane lipid metabolism regulator OPA3)
- INHBB (inhibin subunit beta B)
- CTCF (CCCTC-binding factor)
- STXBP3 (syntaxin binding protein 3)
- TRMT2B (tRNA methyltransferase 2B)
- CLCF1 (cardiotrophin like cytokine factor 1)
- DEPDC1 (DEP domain containing 1)
- FST (follistatin)
- NSD1 (nuclear receptor binding SET domain protein 1)
- FOXA1 (forkhead box A1)
- ZNF692 (zinc finger protein 692)
- GTF2H3 (general transcription factor IIH subunit 3)
- MAGEF1 (MAGE family member F1)
- SFMBT1 (Scm like with four mbt domains 1)
- RIN2 (Ras and Rab interactor 2)
- TTC31 (tetratricopeptide repeat domain 31)
- SMG9 (SMG9 nonsense mediated mRNA decay factor)
- BCAR3 (BCAR3 adaptor protein, NSP family member)
- MMACHC (metabolism of cobalamin associated C)
- PTPN9 (protein tyrosine phosphatase non-receptor type 9)
- ZNF721 (zinc finger protein 721)
- TRIM16 (tripartite motif containing 16)
- COA7 (cytochrome c oxidase assembly factor 7)
- FZD8 (frizzled class receptor 8)
- ERCC2 (ERCC excision repair 2, TFIIH core complex helicase subunit)
- HMGA2 (high mobility group AT-hook 2)
- LRRC37A3 (leucine rich repeat containing 37 member A3)
- SIM2 (SIM bHLH transcription factor 2)
- TIMM50 (translocase of inner mitochondrial membrane 50)
- ADNP (activity dependent neuroprotector homeobox)
- ASPSCR1 (ASPSCR1 tether for SLC2A4, UBX domain containing)
- MSL1 (MSL complex subunit 1)
- KIF15 (kinesin family member 15)
- INTS14 (integrator complex subunit 14)
- KLHL27 (kelch like family member 27)
- LOC100127972
- PLEKHA2 (pleckstrin homology domain containing A2)
- IFIT2 (interferon induced protein with tetratricopeptide repeats 2)
- GBX2 (gastrulation brain homeobox 2)
- RIPPLY3 (ripply transcriptional repressor 3)
- ERN2 (endoplasmic reticulum to nucleus signaling 2)
- CMKLR2 (chemerin chemokine-like receptor 2)
- TRIM13 (tripartite motif containing 13)
- MTPAP (mitochondrial poly(A) polymerase)
- LUC7L2 (LUC7 like 2, pre-mRNA splicing factor)
- LMNB1 (lamin B1)
- VEGFC (vascular endothelial growth factor C)
- DBF4B (DBF4B-CDC7 kinase regulatory subunit)
- RCC1L (RCC1 like)
- ZZZ3 (zinc finger ZZ-type containing 3)
- SNORA21 (small nucleolar RNA, H/ACA box 21)
- GUSBP3 (GUSB pseudogene 3)
- LIF (LIF interleukin 6 family cytokine)
- PTK6 (protein tyrosine kinase 6)
- ZBTB3 (zinc finger and BTB domain containing 3)
- ZNF165 (zinc finger protein 165)
- KEAP1 (kelch like ECH associated protein 1)

Gene list: trichostatin A-3688
